# GPX5

Organism: Homo sapiens
Source: Harmonizome dataset LINCS L1000 CMAP CRISPR Knockout Consensus Signatures
Set type: gene perturbation
Association: gene-gene associations by differential expression of gene A following perturbation of gene B
Measurement: gene expression by L1000 assay

glutathione peroxidase 5 (NCBI Entrez Gene Database, 2880)

Increased expression (250):
RPS4Y1, IFI44L, IFI27, MX1, IFIT1, TACSTD2, TFPI2, ISG15, CDCA4, FOLR1, CX3CR1, SCGB2A1, DEFB1, ALDH1A2, CCL20, MDK, TFAP2C, COL4A5, KDM5D, S100A9, EGR3, CFI, ESR1, MEIS1, SCGB1D2,
BST2, PPP1R13B, PLAT, LAMP3, SPATS2L, ADAMTS1, DHRS9, HERC6, CXCL8, IFI44, XPO7, CYP4B1, OAS1, PDZK1IP1, MX2, SLC15A2, EMX2, AMMECR1, DDX11, LAMP5, CD99, PODXL, NIBAN1, FIS1, CRABP2,
KLK7, LMO2, ASS1, LGALS1, WFDC2, LY86, MUC16, OAS2, NVL, TNFRSF10B, S100A8, ASRGL1, RSAD2, IER5, EIF1AY, CDS1, WNT5A, USP18, TRIP6, HOPX, KLK11, GREB1, OSR2, IFI16, HERC5,
CLDN8, OAS3, CFB, FLRT3, C3, CDC42EP3, ALDH1A3, RNASET2, IRF9, LRRC17, SERPINB2, DDX60, LCN2, RBM5, ATXN1, MYLIP, PDGFRL, PLAGL1, QPRT, CST6, ARAP2, SEMA4C, MSRB2, PDGFD, ATP8A1,
GATM, KLK10, GYPC, SERPINB6, LIF, RBMS1, S100A7, HOXB6, IRF7, LPCAT1, TPBG, ZSCAN31, NR2F1, OXTR, CDH6, KLK8, PRSS8, CTSH, SCGB2A2, S100A14, AKR1B1, WT1, CCNG1, BID, CCL5,
IFITM3, SORL1, IFIH1, PEG3, CADPS2, HLA-DQA1, ALOX5AP, TMOD1, ITGA4, ATF3, MYO1C, MLPH, PILRB, MATN2, EYA2, TYROBP, TENT5A, PIEZO1, RGS4, DDX3Y, CSNK2A2, FOSB, IPCEF1, IFI6, IFITM1,
LYST, PDZK1, LRIG1, DEGS1, TBC1D9B, NKG7, SLC25A6, CLK4, ATP5MJ, NUP210, RPL10, GALNT11, SLC44A4, TGFBR3, NUSAP1, RYBP, CITED2, CXCL1, IGF1, CASP7, IER2, EHF, RGL1, DGLUCY, ALDH3B1,
ARPC1B, HCK, IL20RA, CLDN3, CXCL14, PPL, EDF1, SNHG32, RAI2, TMEM45A, ITGB2, GDF15, TSPAN1, LAT2, TRIM14, SPON2, ABCB1, SLC34A2, ZNF217, LPAR1, KCNJ2, SOSTDC1, RPL36, TBX2, ESRP2,
TDRD7, RNF167, AHR, RBM47, FLT3, SLC39A8, NEFH, UCP2, RAF1, AGRN, LAMA3, TRIM22, IFI35, FMO1, PTN, PER3, IKZF1, NCF2, SELENBP1, SMAD3, HLA-F, COPS7A, MVP, CANX, PTGER2,
TMPRSS4, TNFAIP3, ZBTB38, DCTN4, IFIT3, JAG2, OXA1L, NOTCH2NLA, PDZD2, UBE2E1, SOX17, DTX4, PTGS1, RNASE1, MKRN1, RIGI, MOAP1, NBPF10, LGALS3, JAK1, AHNAK, WWC1, SERPINH1, STAP2, SPON1

Decreased expression (249):
CHP1 BGN MT1X ARG2 SCRG1 MT1M CCNB1 PHLDA1 ID1 COMP COL11A1 SCN3A SPINT2 XIC GPX2 TM4SF4 PLA2G2A NTS SCD NNMT MT1H TAGLN ELN CYTL1 EFEMP1
POLR2D MT1G SIRT3 ADIRF BEX1 CNN3 RPA3 HSPB7 PCNA MGP COX7A1 ALDH1A1 CRYAB CCP110 POSTN AEBP1 HS2ST1 COQ8A SH3TC1 AKR1C3 SPOCK1 JAM3 JAG1 MT1HL1 UAP1
CCND2 UCHL1 ASPN CXCL13 XYLT1 CIDEC MMP2 MT1F GALNT1 COL2A1 SOX9 RBM34 PAPSS1 EXT1 TMEM135 PLK1 MTCL1 TKTL1 NEDD9 AMIGO2 EFHD1 NAP1L3 ANKRD1 SLCO4A1 MT1E
SOX10 RTN1 ARNT2 ACAA2 KRT14 IGFBP1 PLIN1 DLEU1 SPINK1 SLN SMC1A IGFBP5 HNRNPL DSG3 DLX5 CDH17 GRK5 SORBS1 MUC1 TM4SF1 EDN1 SLC16A1 PPP1R3C SMCO4 ADIPOQ
CXCL9 KRT81 PLAAT3 CDO1 ITGAE PIN1 RAB13 SNX7 MT2A TIMP4 LIPE HEPH SLC7A7 IMPA1 TESC NDUFV2 H2AZ2 SEH1L TCF7L1 CES1 TAF5 AP1AR FAM234B MAGEA3 TFF2
TIMP3 STK38L GFAP TOB1 P3H2 SERPINB5 ZMYM2 CHI3L1 NMB ARHGEF40 CYP27B1 LGALS4 PMP22 DIXDC1 ANGPTL2 DMAC2L SSR3 ST18 CEMIP CLC ID3 DACT1 SLC7A1 C11orf71 THBS4
SERPING1 NFATC1 C1orf216 AOC3 HMGN5 CHPT1 LCP1 MAP1A ACO1 ADORA2B NFKBIE MAGEA4 DSTN SPINK4 FOXG1 SCGN AKR1B10 MMP9 PDE10A ABHD4 CD40 CDH1 TASP1 ARL6IP1 IRS2
CYP1B1 DCX CHRDL1 PWP1 GLUL OMG CLIP3 EHHADH TLCD3A THBD LHFPL2 XPOT EIF5A TPD52 NOTCH1 CIAO3 TM4SF20 FCN3 CD163 AURKB VPS72 MAD2L1 CENPE NLRP2 PDK4
ARHGAP5 F3 CA12 WDR19 FHL1 ERAP1 INSM1 HAPLN1 CD9 CSF2RB ATP2A3 HMGN4 NUDT11 BTF3P11 SLC7A5 EN1 PPP2R1B RXYLT1 OIP5 COL5A2 ACTN1 SOD3 TNFRSF4 SORBS2 H1-4
DGAT1 CUTC ABCD3 MKKS CD1B ZNF532 TG SULF1 GPD1 SIK3 ABAT TM6SF1 CCDC88A TCF4 RNF13 ATP1A2 LTBP2 MICAL2 SLC12A2 COXFA4L2 LRRC32 PSRC1 EHD2 EIF2S3

Link: https://ncbi.nlm.nih.gov/gene/2880
